Organism: Mus musculus
Source: Enrichr library HDSigDB Mouse 2021
Set type: gene signatures collected for Huntington's disease research
Resource: https://www.hdinhd.org/

Genes (39):
- Adcyap1 (adenylate cyclase activating polypeptide 1)
- Ptger3 (prostaglandin E receptor 3 (subtype EP3))
- Slc17a6 (solute carrier family 17 (sodium-dependent inorganic phosphate cotransporter), member 6)
- Vwc2l (von Willebrand factor C domain-containing protein 2-like)
- Nrgn (neurogranin)
- Calb2 (calbindin 2)
- Rprml (reprimo-like)
- Bcl11a (BCL11 transcription factor A)
- Cyp26a1 (cytochrome P450, family 26, subfamily a, polypeptide 1)
- Klhl1 (kelch-like 1)
- Synpr (synaptoporin)
- Tfap2b (transcription factor AP-2 beta)
- Fndc9 (fibronectin type III domain containing 9)
- Npnt (nephronectin)
- Morn3 (MORN repeat containing 3)
- Cox6b2 (cytochrome c oxidase subunit 6B2)
- Ldb2 (LIM domain binding 2)
- Calb1 (calbindin 1)
- Bnc2 (basonuclin zinc finger protein 2)
- Baiap3 (BAI1-associated protein 3)
- St8sia3 (ST8 alpha-N-acetyl-neuraminide alpha-2,8-sialyltransferase 3)
- Htr2c (5-hydroxytryptamine (serotonin) receptor 2C)
- Plxnc1 (plexin C1)
- Coch (cochlin)
- Nos1 (nitric oxide synthase 1, neuronal)
- Ptx3 (pentraxin related gene)
- Myh7 (myosin, heavy polypeptide 7, cardiac muscle, beta)
- Scn3b (sodium channel, voltage-gated, type III, beta)
- Cck (cholecystokinin)
- Npffr2 (neuropeptide FF receptor 2)
- Pcsk1 (proprotein convertase subtilisin/kexin type 1)
- Ctxn3 (cortexin 3)
- Mucl3 (mucin like 3)
- Cbln1 (cerebellin 1 precursor protein)
- Slc8a2 (solute carrier family 8 (sodium/calcium exchanger), member 2)
- Slc17a8 (solute carrier family 17 (sodium-dependent inorganic phosphate cotransporter), member 8)
- Rprm (reprimo, TP53 dependent G2 arrest mediator candidate)
- Hs3st4 (heparan sulfate (glucosamine) 3-O-sulfotransferase 4)
- Glra3 (glycine receptor, alpha 3 subunit)

Set: Markers Of Medial Parabrachial Nucleus In Pontine Tegmentum PMID22996553
Study: PMID:22996553
